NCOA2 KO MOUSE GSE55002 CREEDSID GENE 199
Mus musculus, Enrichr library TF Perturbations Followed by Expression

Study: GSE55002
Set type: genes differentially expressed after knockdown, knockout, mutation or overexpression of the named gene
Resource: http://www.ncbi.nlm.nih.gov/geo/

Up-regulated or higher (152):
Aass, Abcg2, Acsl4, Acyp2, Adipoq, Adora1, Agxt, Alas1, Alas2, Aldh1b1, Apoa4, Apoc2, Aqp4, Arl6, Asl, Asns, Atf5, Bex4, Bhlhb9, Bmper, Ccdc120, Ccdc122, Cdh1, Cfap36, Cfd,
Chchd2l2, Cib3, Cidea, Cidec, Clybl, Col4a2, Col4a5, Comtd1, Coq7, Coq8b, COX8BP, Cpt1a, Cyp8b1, Dbt, Dennd2b, Emcn, Esm1, Etfbkmt, Etnppl, Fabp4, Fam3c, Ffar4, Fhit, Fitm1, Ftcd,
Fuom, G0s2, Gal3st1, Gnat1, Gpc1, Gpx3, Gpx6, Gsta1, Gsta2, Gstp1, Gstt2, Gucy2c, H1f2, H2bc21, Hal, Hexd, Hsd17b10, Hunk, Ift70b, Igfbp3, Igfbp5, Inhbb, Itih5, Ivd, Kctd15,
Krt23, Lad1, Lamb3, Ldb1, Lonrf1, Lpl, Lrtm2, Lyve1, Mat1a, Mcrip2, Mettl15, Mterf2, Mthfd1l, Myh10, Nat8, Neat1, Nnmt, Nqo1, Nrep, Olfm3, Olfml1, Olig1, Omd, Oplah, Parp3,
Pfas, Pgm3, Pigp, Pir, Plscr2, Ppa1, Ppif, Prex2, Prxl2a, Rab34, Rbp1, Rdh5, Rgs5, Robo1, Rogdi, Rpgr, Rtp3, S100a10, S1pr5, Saa2, Sack1f, Sall2, Sds, Cd36, Slc13a2,
Slc22a3, Slc27a1, Slc36a2, Slc39a5, Slc43a1, Slc6a16, Slc7a2, Smarca2, Smim8, Snord47, Spsb4, Stk11ip, Susd4, Tceal8, Tdo2, Tff3, Tmem120a, Tmem88, Tpi1, Treh, Trim29, Trpm4, Tsks, Ttc39a, Tuba8,
Tubgcp2, Ucp1

Down-regulated or lower (279):
Adrb2, Itgal, Ccl5, Sirpa, Ptpn22, Jun, Rfx4, Rnase4, Gstm3, Lgmn, Cnmd, Fyb1, Tnfrsf1b, Lst1, Cybb, Ppbp, Tfec, Kyat3, Rgs16, Fpr1, Pltp, Cd52, Fmo5, Dio1, Glipr1,
Capg, Themis2, Nrp2, Pde6c, Fmo3, Il18bp, Cd74, Slc38a2, Colec10, Csf1r, Bst2, Rnf152, Clec7a, Rgs1, Mki67, Grpel2, Iglc2, Slc3a1, Elovl6, Cyp51, Il2rg, Cytip, Mpp4, Pik3r5, Serpina7,
Cd79a, C1qb, Ddah1, Kcnj10, Clec4f, Cyp1a2, P2ry6, Cxcl1, Npr2, Ighg1, Arrdc3, Zbtb16, Klf2, Stk17b, Adgre1, Marco, B3galnt1, Avpr1a, Nxpe2, C1qa, Slamf8, Hck, Mertk, Slc40a1, Fermt3,
Ar, Mpeg1, Plvap, Adh4, Pcp4l1, Klf10, Enpep, Abcg5, Hmgcr, Vsig4, Ifrd1, Ang, Irs1, Reck, Tm6sf1, Nsdhl, Ccn1, Mzb1, Idi1, Gbp2, Lipg, LILRB1, Fnip2, Tuba1b, Noct,
Srebf1, Dusp1, Gbp7, Saa4, Glul, Cd24a, GULOP, Lilrb4a, Ly9, Fcer1g, Cxcl9, Ier2, Pld4, G6pc1, Timd4, Lpin1, Ighm, Cd5l, Rhbg, Gzmk, CYP2G1P, Fasn, Zpr1, Cxcl13, Treml4,
Cd86, Dusp6, Sult1c2, Slc22a7, Cyp17a1, Maff, Cxcr4, Cd72, Pdk4, Bank1, Aif1, Ppp1r3b, Lbr, Niban1, Thy1, Tyrobp, Tifa, Ptprc, Zfp36, Cela1, Lect2, Snhg3, Gramd1c, Ddit4, Ccnd1,
Casp1, Lratd2, Meg3, Cyba, Ptp4a1, Dmbt1, Arhgef3, Dct, Slc41a2, Pigf, Abcb11, Ifit2, Gbp6, Plac8, Rdh11, Serpina6, Ly86, Pla2g7, TRA, Cd44, Mustn1, Abcg8, Arhgdib, Ubd, Nfkbia,
St6gal1, Txnip, Fpr2, Lipc, Lcp2, Ptgds, Mafb, Egr1, Arrdc2, Ccl8, Kcnk5, Hgfac, Hs6st1, Fcgr4, Fos, Lsp1, Zfand4, Nkg7, Dock10, Cebpb, Thrsp, GVINP1, Ifi211, Tent5a, Gbp3,
Ncoa2, Pou2af1, Ppp1r3g, Polr2k, Shld2, Irf2bp2, Sdr9c7, Plekhf1, Cdk1, Gadd45a, Slc25a47, Ikzf1, Cd48, Krt19, Gpr65, Gck, C1qc, Adamdec1, Lin7a, Tenm3, Osgin1, Aqp8, Junb, Tent5c, Atp1b3,
Scarb1, Cfp, Mlxipl, Bhlhe40, Rrm2, Calhm6, Clec1b, Ppp1r3c, Slc15a3, Gdf15, Nit2, Vcam1, ADGRE4P, Gbe1, Gpsm3, Tlr1, Adcy7, Cyp26a1, Gadd45g, Ctss, Dusp26, Cd68, Khk, Celsr1, Lgals3,
Slc35g1, Csrp3, Selplg, Plcxd2, Gpd2, Jchain, Nr0b2, Irf7, Fabp5, Nr2f6, Slc22a1, Slc11a1, Atf3, Slc30a10, Rab8b, Pdk1, SAA3P, Plin4, Igsf6, Fdps, Plin5, Crip1, Itgb2, Nrn1, Tmsb4x,
Apcs, Enho, Sned1, Folr2
